# BRD-A18328003_GDC-0980_PC3_24_h_3.33_um

Organism: Homo sapiens
Source: Harmonizome dataset LINCS L1000 CMAP Signatures of Differentially Expressed Genes for Small Molecules
Set type: small molecule perturbation
Association: gene-small molecule associations by differential expression of gene following small molecule perturbation
Measurement: gene expression by L1000 assay

Increased expression (174):
1060P11.3, ABAT, ACADVL, ACOX2, ADGRG2, AGR2, ALCAM, ALDH1A1, AMOTL2, ANG, APOD, ARMCX1, ASMTL, ASS1, BASP1, BEX1, BEX4, BHLHE41, C14orf132, C1RL, CAB39, CALCOCO1, CAMK2N1, CCN2, CCNG2,
CD55, CDH11, CDKN1B, CEACAM5, CEMIP, CFB, CHGB, CHI3L1, CHN2, CLIC5, COBL, CREBL2, CRTAP, CSGALNACT1, CST1, CTSH, DACH1, DDR1, DHRS3, DIAPH2, DNAJC12, DNAJC6, DNALI1, DUSP4, EDEM1,
EFEMP2, EFHC1, EIF4B, EPCAM, ERBB2, ETHE1, FAXDC2, FCGRT, FEZ2, FOXO4, FZD7, GAS1, GCC2, GPX3, GSDMB, GSN, H2AC6, H2BC5, HLA-DPA1, HLA-E, HPGD, HSD17B11, IDS, IGBP1, IKBKB,
INSR, IRF6, IRS1, IRS2, KIZ, KRT19, LCN2, LDOC1, LEPR, LETMD1, LGALS8, LINC00342, LOC100272216, LTA4H, LXN, LYPD1, MAFF, MAGED1, MAGED2, ME3, MLPH, MS4A3, MVP, N4BP2L1, N4BP2L2,
NEAT1, NET1, NOP53, NPDC1, NR2F2, NR4A2, OBSL1, OGT, P4HTM, PAN2, PCCA, PDLIM5, PILRB, PPP1R15A, PRG2, PRSS23, PRUNE2, PTN, PTPRE, PTPRK, PTPRO, PXDN, RAMP1, RARRES1, RBKS,
RNASE4, RNASET2, RND3, RNF103, RPL15, RPL31, RPS11, RSRP1, RTN2, S100A14, S100P, SCG5, SCNN1A, SELENOP, SEMA3B, SERPINF1, SEZ6L2, SIK1, SLC1A1, SLC25A6, SLC2A10, SLC38A2, SLC67A1, SNAP23, SNHG32,
SOX4, SQSTM1, SRGN, ST6GALNAC2, STON1, SULT1A1, TBC1D8, TFF1, TIMP3, TIPARP, TNFRSF21, TOX, TPP1, TPPP3, TSPAN1, TSPAN8, TXNIP, USP6NL, VAMP1, VAT1, VPS13C, WDR19, YPEL5, ZFPM2

Decreased expression (120):
- AK4 (adenylate kinase 4)
- AMD1 (adenosylmethionine decarboxylase 1)
- ANP32E (acidic nuclear phosphoprotein 32 family member E)
- ANPEP (alanyl aminopeptidase, membrane)
- ASF1B (anti-silencing function 1B histone chaperone)
- ATAD2 (ATPase family AAA domain containing 2)
- ATP1B1 (ATPase Na+/K+ transporting subunit beta 1)
- AURKB (aurora kinase B)
- BAG2 (BAG cochaperone 2)
- BHLHE40 (basic helix-loop-helix family member e40)
- BLM (BLM RecQ like helicase)
- BNIP3 (BCL2 interacting protein 3)
- BRCA1 (BRCA1 DNA repair associated)
- CA12 (carbonic anhydrase 12)
- CACYBP (calcyclin binding protein)
- CCNA2 (cyclin A2)
- CCNE2 (cyclin E2)
- CCNF (cyclin F)
- CDC25A (cell division cycle 25A)
- CDC6 (cell division cycle 6)
- CDK2 (cyclin dependent kinase 2)
- CEP55 (centrosomal protein 55)
- CKS1B (CDC28 protein kinase regulatory subunit 1B)
- CLEC2B (C-type lectin domain family 2 member B)
- CSRP2 (cysteine and glycine rich protein 2)
- CYP1B1 (cytochrome P450 family 1 subfamily B member 1)
- DBF4 (DBF4-CDC7 kinase regulatory subunit)
- DDIT4 (DNA damage inducible transcript 4)
- DHFR (dihydrofolate reductase)
- DTL (denticleless E3 ubiquitin protein ligase adapter)
- EIF5A (eukaryotic translation initiation factor 5A)
- ENO1 (enolase 1)
- EREG (epiregulin)
- EXO1 (exonuclease 1)
- FANCI (FA complementation group I)
- FASTKD3 (FASTK mitochondrial RNA regulator 3)
- FEN1 (flap structure-specific endonuclease 1)
- FKBP11 (FKBP prolyl isomerase 11)
- GBP1 (guanylate binding protein 1)
- GGCT (gamma-glutamylcyclotransferase)
- GINS1 (GINS complex subunit 1)
- GINS2 (GINS complex subunit 2)
- GTSE1 (G2 and S-phase expressed 1)
- H4C3 (H4 clustered histone 3)
- HAT1 (histone acetyltransferase 1)
- HELLS (helicase, lymphoid specific)
- HMGCS1 (3-hydroxy-3-methylglutaryl-CoA synthase 1)
- HOPX (HOP homeobox)
- HSPA14 (heat shock protein family A (Hsp70) member 14)
- IFI44L (interferon induced protein 44 like)
- IL13RA2 (interleukin 13 receptor subunit alpha 2)
- IL17RB (interleukin 17 receptor B)
- INSIG1 (insulin induced gene 1)
- ITGAE (integrin subunit alpha E)
- KIF14 (kinesin family member 14)
- KIF18B (kinesin family member 18B)
- KIF23 (kinesin family member 23)
- LAPTM4B (lysosomal protein transmembrane 4 beta)
- LMNB1 (lamin B1)
- LMO4 (LIM domain only 4)
- LSM4 (LSM4 homolog, U6 small nuclear RNA and mRNA degradation associated)
- MAD2L1 (mitotic arrest deficient 2 like 1)
- MCAM (melanoma cell adhesion molecule)
- MCM10 (minichromosome maintenance 10 replication initiation factor)
- MCM3 (minichromosome maintenance complex component 3)
- MCM4 (minichromosome maintenance complex component 4)
- MCM5 (minichromosome maintenance complex component 5)
- MCM6 (minichromosome maintenance complex component 6)
- MELK (maternal embryonic leucine zipper kinase)
- MICAL2 (microtubule associated monooxygenase, calponin and LIM domain containing 2)
- MRTO4 (MRT4 homolog, ribosome maturation factor)
- MTERF3 (mitochondrial transcription termination factor 3)
- MYBL1 (MYB proto-oncogene like 1)
- MYBL2 (MYB proto-oncogene like 2)
- NCAPG (non-SMC condensin I complex subunit G)
- NQO1 (NAD(P)H quinone dehydrogenase 1)
- NUDT1 (nudix hydrolase 1)
- OIP5 (Opa interacting protein 5)
- PAICS (phosphoribosylaminoimidazole carboxylase and phosphoribosylaminoimidazolesuccinocarboxamide synthase)
- PBK (PDZ binding kinase)
- PCOLCE2 (procollagen C-endopeptidase enhancer 2)
- PI3 (peptidase inhibitor 3)
- PLOD2 (procollagen-lysine,2-oxoglutarate 5-dioxygenase 2)
- POLA2 (DNA polymerase alpha 2, accessory subunit)
- PPP1R3C (protein phosphatase 1 regulatory subunit 3C)
- PRIM1 (DNA primase subunit 1)
- RAD51 (RAD51 recombinase)
- RAD51C (RAD51 paralog C)
- RAD54B (RAD54 homolog B)
- RFC2 (replication factor C subunit 2)
- RFC3 (replication factor C subunit 3)
- RFC4 (replication factor C subunit 4)
- RPA3 (replication protein A3)
- RPP38 (ribonuclease P/MRP subunit p38)
- S100A2 (S100 calcium binding protein A2)
- SCARB1 (scavenger receptor class B member 1)
- SESN1 (sestrin 1)
- SFN (stratifin)
- SHCBP1 (SHC binding and spindle associated 1)
- SIVA1 (SIVA1 apoptosis inducing factor)
- SKP2 (S-phase kinase associated protein 2)
- SLC16A3 (solute carrier family 16 member 3)
- SNRPA1 (small nuclear ribonucleoprotein polypeptide A')
- SNX10 (sorting nexin 10)
- SPC25 (SPC25 component of NDC80 kinetochore complex)
- SRP72 (signal recognition particle 72)
- SUB1 (SUB1 regulator of transcription)
- SUV39H1 (SUV39H1 histone lysine methyltransferase)
- TAGLN2 (transgelin 2)
- TIMELESS (timeless circadian regulator)
- TIPIN (TIMELESS interacting protein)
- TK1 (thymidine kinase 1)
- TMPO (thymopoietin)
- TRIB3 (tribbles pseudokinase 3)
- TRIP13 (thyroid hormone receptor interactor 13)
- TUBB6 (tubulin beta 6 class V)
- TUBG1 (tubulin gamma 1)
- UPP1 (uridine phosphorylase 1)
- USP14 (ubiquitin specific peptidase 14)
- ZWILCH (zwilch kinetochore protein)
